Organism: Homo sapiens
Source: Harmonizome dataset LINCS L1000 CMAP Signatures of Differentially Expressed Genes for Small Molecules
Set type: small molecule perturbation
Association: gene-small molecule associations by differential expression of gene following small molecule perturbation
Measurement: gene expression by L1000 assay

Increased expression (66):
- 1060P11.3
- ACVR2A (activin A receptor type 2A)
- ADAMTS1 (ADAM metallopeptidase with thrombospondin type 1 motif 1)
- ADAMTS5 (ADAM metallopeptidase with thrombospondin type 1 motif 5)
- ADO (2-aminoethanethiol dioxygenase)
- ANPEP (alanyl aminopeptidase, membrane)
- BHLHE41 (basic helix-loop-helix family member e41)
- CCR2 (C-C motif chemokine receptor 2)
- CD1B (CD1b molecule)
- CD1E (CD1e molecule)
- CHI3L1 (chitinase 3 like 1)
- CHN1 (chimerin 1)
- CHST2 (carbohydrate sulfotransferase 2)
- CSTF2T (cleavage stimulation factor subunit 2 tau variant)
- CYP1B1 (cytochrome P450 family 1 subfamily B member 1)
- DDX3Y (DEAD-box helicase 3 Y-linked)
- DPYSL2 (dihydropyrimidinase like 2)
- EGR2 (early growth response 2)
- EGR3 (early growth response 3)
- EPN2 (epsin 2)
- ETV5 (ETS variant transcription factor 5)
- FBXL12 (F-box and leucine rich repeat protein 12)
- FEZ2 (fasciculation and elongation protein zeta 2)
- FGFR3 (fibroblast growth factor receptor 3)
- FHL1 (four and a half LIM domains 1)
- FYN (FYN proto-oncogene, Src family tyrosine kinase)
- FZD7 (frizzled class receptor 7)
- GAS1 (growth arrest specific 1)
- GATA6 (GATA binding protein 6)
- GREM1 (gremlin 1, DAN family BMP antagonist)
- GSTM3 (glutathione S-transferase mu 3)
- IPO13 (importin 13)
- MAGEA3 (MAGE family member A3)
- MAGEA6 (MAGE family member A6)
- MAN1A1 (mannosidase alpha class 1A member 1)
- MAPKAPK5 (MAPK activated protein kinase 5)
- MYCL (MYCL proto-oncogene, bHLH transcription factor)
- NAB1 (NGFI-A binding protein 1)
- NPTX2 (neuronal pentraxin 2)
- NR3C1 (nuclear receptor subfamily 3 group C member 1)
- NR4A3 (nuclear receptor subfamily 4 group A member 3)
- NUP85 (nucleoporin 85)
- PADI2 (peptidyl arginine deiminase 2)
- PEX11A (peroxisomal biogenesis factor 11 alpha)
- PLPP3 (phospholipid phosphatase 3)
- PRSS2 (serine protease 2)
- PTGS2 (prostaglandin-endoperoxide synthase 2)
- QPCT (glutaminyl-peptide cyclotransferase)
- RARRES1 (retinoic acid receptor responder 1)
- RPS4Y1 (ribosomal protein S4 Y-linked 1)
- SATB2 (SATB homeobox 2)
- SERPINE2 (serpin family E member 2)
- SLC25A14 (solute carrier family 25 member 14)
- SLC4A4 (solute carrier family 4 member 4)
- SPAG4 (sperm associated antigen 4)
- SPON1 (spondin 1)
- SULF1 (sulfatase 1)
- TGFBI (transforming growth factor beta induced)
- TIMP1 (TIMP metallopeptidase inhibitor 1)
- TMEM45A (transmembrane protein 45A)
- TNFAIP6 (TNF alpha induced protein 6)
- TSPAN8 (tetraspanin 8)
- TSPYL5 (TSPY like 5)
- USP1 (ubiquitin specific peptidase 1)
- VIM (vimentin)
- ZWINT (ZW10 interacting kinetochore protein)

Decreased expression (58):
- ABCG1 (ATP binding cassette subfamily G member 1)
- ADRB2 (adrenoceptor beta 2)
- BCL2A1 (BCL2 related protein A1)
- BEX1 (brain expressed X-linked 1)
- C3AR1 (complement C3a receptor 1)
- CAVIN2 (caveolae associated protein 2)
- CCNG2 (cyclin G2)
- CD24 (CD24 molecule)
- CDC42BPA (CDC42 binding protein kinase alpha)
- CNN3 (calponin 3)
- COL6A1 (collagen type VI alpha 1 chain)
- DAAM1 (dishevelled associated activator of morphogenesis 1)
- DUSP1 (dual specificity phosphatase 1)
- EIF5A (eukaryotic translation initiation factor 5A)
- EREG (epiregulin)
- ETS1 (ETS proto-oncogene 1, transcription factor)
- FABP4 (fatty acid binding protein 4)
- FAS (Fas cell surface death receptor)
- FN1 (fibronectin 1)
- FOLR1 (folate receptor alpha)
- FOS (Fos proto-oncogene, AP-1 transcription factor subunit)
- HOXB6 (homeobox B6)
- IFI44L (interferon induced protein 44 like)
- JAG1 (jagged canonical Notch ligand 1)
- LAMB1 (laminin subunit beta 1)
- LRRC17 (leucine rich repeat containing 17)
- MARCKS (myristoylated alanine rich protein kinase C substrate)
- MGLL (monoglyceride lipase)
- MKNK2 (MAPK interacting serine/threonine kinase 2)
- MMP7 (matrix metallopeptidase 7)
- MS4A1 (membrane spanning 4-domains A1)
- MSX1 (msh homeobox 1)
- MTUS1 (microtubule associated scaffold protein 1)
- MYH10 (myosin heavy chain 10)
- NFAT5 (nuclear factor of activated T cells 5)
- NPEPL1 (aminopeptidase like 1)
- NR2F2 (nuclear receptor subfamily 2 group F member 2)
- PEG3 (paternally expressed 3)
- PLS3 (plastin 3)
- RHOB (ras homolog family member B)
- RPS11 (ribosomal protein S11)
- SCGB2A1 (secretoglobin family 2A member 1)
- SELENOP (selenoprotein P)
- SFRP1 (secreted frizzled related protein 1)
- SLC26A2 (solute carrier family 26 member 2)
- SNAP25 (synaptosome associated protein 25)
- STAR (steroidogenic acute regulatory protein)
- TARP (TCR gamma alternate reading frame protein)
- TLR4 (toll like receptor 4)
- TRAC (T cell receptor alpha constant)
- TRIM33 (tripartite motif containing 33)
- TUBB2A (tubulin beta 2A class IIa)
- UGCG (UDP-glucose ceramide glucosyltransferase)
- UPK1B (uroplakin 1B)
- WASHC4 (WASH complex subunit 4)
- XIST (X inactive specific transcript)
- ZBTB20 (zinc finger and BTB domain containing 20)
- ZMYND8 (zinc finger MYND-type containing 8)

Gene set: BRD-K95435023_PHA-665752_MCF7_3_h_1.11_um
